Gene set: CPC014 A549 24H-a-1065-10.0
Species: Homo sapiens
Database: Enrichr library LINCS L1000 Chem Pert
Set type: genes differentially expressed after treatment with a drug or compound
Resource: https://clue.io/

Up-regulated or higher (43):
ABCF2, ACSL1, ACSL5, ADK, AGER, AKAP13, ALG12, ANK1, ATP5PD, ATP8A1, BHLHE40, CACNA1G, CAV2, CAV3, CCNH, CEP164, CREB1, CTBP2, CTTN, CYP2A7P1, DNM1L, DPT, DTX2, FOXF1, FRS2,
GNAT1, GULP1, HNRNPA3, IL22RA1, IL6ST, LMO4, MISP, MYLK, MYO10, NRL, NRXN2, PPFIBP2, PPP1R17, PTPRO, STK10, TCF12, TCF20, TM9SF1

Down-regulated or lower (105):
AAK1, ABHD2, ACOT13, ACTB, ADAM3A, ADCY1, ADGRB3, ADH5, AFF1, ANKRD36BP2, ANXA11, ANXA3, ANXA5, AP4S1, ARAP3, ARHGAP26, ARSB, ASB1, ASB8, ASRGL1, ASTN1, ATG12, ATP2B2, ATP6V1D, ATP9A,
ATXN7L1, AURKA, BAHD1, BCL6, BTD, BTN3A1, C8orf44, CACNA1I, CAT, CD47, CD7, CD84, CD86, CDC27, CDK2, CDKL5, CEP135, CES3, CETN3, CIAO3, CLSTN1, COL8A1, CREBL2, DAXX, DDX27,
DEGS1, DFFB, DHRS2, DNAAF1, DNAJC9, DOK4, DUSP3, EBF2, EED, EIF4EBP1, EPS8, ESS2, FEN1, FGFR2, FMO2, FOLH1, FRAT1, FRAT2, GALNT2, GDF2, GFI1B, GK, GMIP, GPR25, GPX7,
GRIN2C, GRK3, GUCY1A2, H2AC8, HDGFL3, HROB, JMJD6, KCND3, KCNQ2, KIFBP, LAGE3, MAPK13, MRPS2, MYL9, NALF2, NPBWR2, OXCT1, PAFAH1B3, PGRMC1, PMP22, PSME2, RETREG2, RRP8, SATB1, SNCA,
STAT5B, TFDP1, THAP11, TOR1A, ZNF862
